Gene list: PH-797804_HCT15
Species: Homo sapiens
Database: Harmonizome dataset Tahoe Therapeutics Tahoe 100M Perturbation Atlas
Description: PH-797804 perturbation in HCT15 cell line (Tahoe Therapeutics)
Set type: drug perturbation
Association: gene-drug perturbation associations by differential expression of gene following drug perturbation
Measurement: gene expression by RNA-seq

Increased expression (100):
TPT1, PTMA, HSP90B1, TMSB10, HSP90AA1, RPS8, RPS12, RPS3, MT2A, RPL37A, RPLP2, RPL31, GBE1, RPS6, RPLP1, RPL26, CTBP2, RPS19, VIM, INTS6, ENO1, RPLP0, ASPH, NDRG1, HNRNPH1,
EGR1, ARIH1, RRM2, B2M, ARL6IP1, PKM, RPS13, RACK1, RPS24, RPL18, HLA-B, S100A9, RPS17, RPL9, RPL19, BNIP3L, RPL36, RPS27A, GFPT1, RPL30, ZSWIM6, RPS14, PGK1, AKAP9, AEBP2,
RPL36A, MTDH, EIF4G2, MCL1, RABGEF1, RPL35A, ISG15, WWOX, PLAUR, SET, RPL11, SLC25A37, EXT1, ZC3HAV1, RPL35, DNAJA1, RPL23, HLA-A, NPM1, IFITM3, AKAP12, SDC4, RPL37, RPS21, RPL17-C18orf32,
MACF1, ITGB1, RUNX1, LDHA, RPS25, TPM4, ATP1B3, RAB6A, POFUT4, EIF5B, NAP1L1, LRRC23, FNDC3B, HNRNPA2B1, FTL, PPP1R15A, GNB1, MYH9, PFKFB3, RPS5, RPS29, EIF3A, RPL27A, RPL7A, EHBP1

Decreased expression (100):
GAPDH, LOC112694756, P4HB, TXNRD1, EEF2, PCBP2, PABPC1, ARF4, PRKRIP1, KRT8, TOR1AIP2, ASNS, POLR2A, WASF2, PRELID2, FTH1, EEF1A1, POTEF, SPIDR, SLC7A11, PIK3C2A, PCM1, UBC, CXADR, LCOR,
PDIA3, RB1CC1, KIF5B, PHF21A, MKI67, KHDRBS1, CANX, MSMO1, SRSF11, WDR26, MATR3, N4BP2L2, ERO1A, ARL5B, CDK19, PNISR, PDZD8, ACBD3, TMEM263, JMJD1C, SRRM1, MIS18BP1, ARCN1, AP2B1, HSPD1,
MBNL2, G2E3, HMGCS1, TM9SF3, AKAP10, PTBP3, CKAP2, USP32, PPP1R10, TOP2B, FAF2, CEP192, ATRX, SMCHD1, PSMD5, SUCO, LMAN1, MASTL, PPP2R5C, GSK3B, DDX24, MAP4, UBE2R2, FBXO21, YY1,
SCD, USO1, CFAP96, ICAM1, MAP3K2, RPS15, ZNF638, ZDHHC20, ZBTB10, U2SURP, FHIP1A, BABAM2, FAT1, HMGN2, IDI1, ANK3, IARS1, GOLGB1, YEATS2, SSB, LYSMD3, NCKAP1, DDX6, POM121, ZNF652
